Set: BRD-K44624253
Species: Homo sapiens
Database: Harmonizome dataset LINCS L1000 CMAP Chemical Perturbation Consensus Signatures
Set type: small molecule perturbation
Association: gene-small molecule associations by differential expression of gene following small molecule perturbation
Measurement: gene expression by L1000 assay

Increased expression (214):
ZDHHC14, PSPN, PEPD, VAPB, SOX10, BLMH, AHCY, NHERF4, CADM1, STIMATE, MRPS11, ZNF16, ZNF629, PLP1, PDZK1, NEIL3, WWC1, RFC3, POLR2D, TEDC2, MTCL2, NOTCH4, SNX10, SLC5A4, ZNF446,
EXOSC4, TYR, PMEL, CYB561D2, SLC66A2, SLC67A1-AS, PPCDC, KCNF1, GID8, RPUSD2, CGB3, CHAF1B, HOXD9, BARX2, COX5A, WDR76, GRK1, NUDT2, SP110, GFUS, CEBPA, ZNF286A, CRYBB2, MEIS2, INCENP,
NECAB3, TOX4, MYBPC3, HOXA11, POU2F2, DPP6, TOMM22, RUNX3, WDR73, WNT6, PCDHB12, GRM2, NCAPH2, LY6E, MAGEC2, BRCA1, RWDD2A, FDXR, SNAPC2, PARD6A, TGIF2, TFAP2C, DGAT1, OPLAH, PDE9A,
ZNF3, NDUFA7, MYCNOS, H2AC25, POLD1, SEC11A, EPHB4, ILF2, PTDSS2, PSMC1, ACOT7, ADAMTS13, WNT7A, POP7, DGCR6L, TRAIP, STXBP6, PRKCG, ASIC2, ALOX15B, LARGE1, SEMA3B, MOSPD3, GPS1, NDC1,
PSME1, ATP5F1D, FBXL8, LILRB1, PNMA8A, RLBP1, CCDC57, ZFHX2, OR51E2, FANCI, MLANA, CARD14, SPR, MRPL58, ZSCAN16, ZNF337, GJC1, MMP11, SHCBP1, SP140, POLDIP2, SFMBT1, ZNF8, ABHD11, RFX2,
PILRA, MAPK4, NT5DC3, SLC24A3, PTGER3, SLC6A11, CARD8, JADE3, SERPINB13, ASF1B, BCAS1, PPIB, HIGD1A, PDZD2, ANXA5, GNB1L, BORA, KRR1, IFI27, DOLPP1, CCDC40, THEM6, CRYBB2P1, CASZ1, PRDX6,
DNAAF1, DTYMK, IRF5, GPR161, CYC1, AGPAT3, SIRPA, ADPGK, TIMM10, ZNF106, LBR, SHMT1, EML1, GNL3, PRKAR2B, CD80, HTR2B, GDPD3, CEP57, SLC35F6, RASSF7, TUBA4B, MC4R, CYP27A1, NSG1,
REEP2, RAD54L2, SCAND2P, EMC9, IGFLR1, ACSBG1, ETHE1, C21orf91, PRSS23, EXO1, JMJD4, TERT, PSMA5, SCUBE2, MRPS7, PAGE4, CYP46A1, NOS1, POLM, EPPK1, RPS9, OAZ2, VGF, TYRP1, RAD51,
IRF4, CENPX, NFKBIB, UNC119, ZNF551, TUSC2, SFRP1, CAPN3, UEVLD, SLITRK2, PPP1R1A, PYCR3, SEPTIN8, MTCH2

Decreased expression (237):
LAMA3, CLASRP, PJA1, MAN1C1, IL6, SLC2A3, OXSR1, ST3GAL1, BDKRB1, PLPP3, IL24, HGF, SMC3, SOCS3, SIX2, TCFL5, TBX2, ARMCX2, GTF2E2, ARSJ, DENND4A, GNAT3, SERPINB1, SCARF1, PPP3CC,
LARP6, JUP, RAB7A, PLAUR, ITGA9, NABP1, KRTAP1-1, PDE1C, RAB1B, GYPB, LCOR, ECT2, ZC3H12A, ATP13A3, C1GALT1, DUSP6, PPP2CB, CEACAM6, LRP5L, JUNB, RHOBTB1, FOXA2, VEGFC, TFPI, GPKOW,
NPVF, IST1, GYPA, BDH1, SMURF1, FOXI1, PTP4A2, LDLRAP1, TRH, APP, RGS16, NACA2, IPCEF1, VPS8, DSP, UST, ALDH6A1, STX6, B3GALT2, ATP6V0A4, FGF7, CFTR, GREM2, TPST2, VIM,
PLCB4, COL4A1, TTC28, TENM4, DNASE1L1, TRIM24, CXCL8, PIGV, TBXT, LRRC31, PDS5A, SLC4A1, IGHMBP2, HBB, ADD3, WFDC1, TGOLN2, MED13L, TFF3, CHMP3, GALNT7, MANEA, MID1IP1, TBXA2R, ARCN1,
RPAP3, PCDH12, TRIM3, NID2, LEPR, ENC1, SUN2, NOVA1, CXCL2, JARID2, ACTC1, SCML2, RCAN2, AKAP8L, SEMG2, TRAF5, CCL15, ENG, MAP1B, DCAF17, PAQR5, BPI, KLF2, UBE3B, HIF1A,
CRTAP, TAC3, TLK2, ST18, TNIP2, NMRK1, SCPEP1, SORBS2, ZMIZ1, NSUN7, FAM13A, TRAT1, CLCNKB, VPREB1, TNFAIP1, IKBKE, PHF3, NTRK2, LCK, PDE5A, PIGK, COLGALT2, FOXO4, TAF7L, IL11,
POLR2C, SPTA1, CCDC93, USP21, NEUROD1, MMP8, CHST7, NFKB1, ZKSCAN8, CCNI, CD34, CNKSR1, TRPA1, ARSD, LASP1, PSG9, VAMP3, ADAM12, TACR1, TVP23B, HBD, MBTPS1, CHMP7, NPC1L1, AP1G1,
VEGFA, FHIT, U2AF2, MAP2K5, RGS3, TFE3, STAG2, SOCS1, MORC1, GFPT2, MAP4K3, SLC12A6, LY9, BST1, RCOR3, ERLIN2, ITGAV, PDGFRA, ARAF, NFASC, LCN2, FZD10, ZFP36, SNAPC1, CEACAM21,
MOCOS, KRT38, SOD2, LIPG, STIM1, UBE2D3, SPRY1, STX1A, PRPS1, HRH4, USP7, TRIM44, BMP6, PLXND1, ACADSB, ADD1, AMMECR1, PPFIA1, S100A6, IMPG1, KLHL26, BCL3, PBXIP1, MPRIP, ARMCX6,
SENP6, SLC2A6, ACAN, FCHSD2, AHCTF1, DACT1, CLCA2, PAPPA2, WDR7, WSCD2, MAGI2, HAS1
